Organism: Homo sapiens
Source: Harmonizome dataset LINCS L1000 CMAP CRISPR Knockout Consensus Signatures
Set type: gene perturbation
Association: gene-gene associations by differential expression of gene A following perturbation of gene B
Measurement: gene expression by L1000 assay

Increased expression (250):
ANO10, AKR7A2, RPS4Y1, HOPX, AQP3, NFATC3, FGFR3, GAPDH, TNNT1, DNMT3A, FASN, GNAS, CST6, TMSB15A, PKM, PDLIM1, HMGB3, CCND2, LDHA, S100A2, SRGN, IMPA2, MS4A1, BASP1, SFTPA2,
BIRC5, CDCA4, PCGF2, EMP2, OLFM1, RTN2, TYRP1, S100A7, DLK1, RPA3, CTNND1, EIF4E, CCNF, GPC4, HAL, MMP9, MCM5, CRLF1, TBC1D16, ANXA6, PCP4, SUV39H1, FADS1, MLPH, CIT,
LORICRIN, GPI, ALPL, CYB5A, PCCA, TNC, IDH2, GATM, RAPSN, PAFAH1B3, LIG1, SFTPD, CPS1, PKP1, LEPR, NEFH, ASMTL, ZBED1, LRBA, LCP1, YEATS4, CCL21, COG2, FZD10, LPAR1,
CRIP2, C14orf132, EMX2, ARID4A, RAB13, S100A9, FST, SEMA3F, HSDL2, PSD3, TECR, MB, GRWD1, FZD2, EIF3L, DCXR, FGFR1, ZIC1, CIAO3, AP2S1, SFTPC, AHNAK2, GCHFR, TPI1, SETMAR,
BANK1, SMC1A, P4HA1, FLNC, RNASEH2A, SLC25A11, NETO2, CDC7, ENO1, RGL2, ATP2A2, WNT5A, PMEL, TIMM22, GINS2, TUBB4B, SPG21, LAGE3, KCNS3, PIP4K2B, KRT1, PTPN13, PDLIM7, PRPS1, PLK1,
COL4A3, EFHC2, ALOX5, MED14, TFF3, SNU13, OBSL1, NXN, SIGLEC15, SF3B3, FXYD6, AMH, KRT2, PPM1H, SPCS3, GINS1, PPP1R2, TMEM231, IGSF3, CALML3, NUDT1, DUSP22, ENO3, NUSAP1, ACTL6A,
ODC1, KANK2, ATP1A2, ABCA3, CYTL1, CAMP, GOT2, CNPY3, CDT1, FOXM1, IFT81, WFS1, HMGN1, CYP4B1, NTS, ITGB3BP, DUSP2, PRODH, MYBL2, FKBP11, DEK, PLA2G12A, HMGA1, SERPINB4, DNPH1,
POLR2L, CRYL1, RUVBL1, SLC2A4RG, KLHL23, THOC6, COL21A1, LTA4H, ABCC4, EYA2, NT5DC2, UQCRC1, LBR, NME1, GLB1, TMEM254, WASF1, PRDX4, SLC37A4, CACNA2D2, SHISAL1, IMPDH2, CD79A, ZFP36L1, S100A8,
TCF25, KRR1, GSTA4, AP2M1, UBL3, MLF1, GGA1, CCL22, MREG, PDS5B, NME5, LSM2, CBX5, RAC1, SLC47A1, HADHA, SAXO6, PDZRN3, SERPINB3, PLEKHA5, ARG1, ADGRG2, GGH, RLIG1, MEF2C,
CDKN2C, IFITM3, MYBPC1, NQO2, SMARCA1, DBN1, CACNA1D, APMAP, ALDOA, SAMM50, SLC25A5, GEMIN4, DCTPP1, NEBL, TNKS, SPAG6, RPN2, GPR153, TUBA4A, SERPINB6, PTMS, CD1C, CCDC28B, CCNB2, NHS

Decreased expression (250):
CASP10, IFI27, TM9SF3, RSAD2, CXCL10, CXCL11, IFI44L, MYRF, CLEC2B, PTGER4, GIMAP6, MX1, IFI6, AKAP12, GATA6, IFIT1, ALDH1A1, KYNU, IL13RA2, CCN2, IFIT3, LPAR6, FYB1, XIC, TNFSF10,
LY96, ADM, STAT1, MYOF, H2AC6, IFI44, TGFBR2, IFI16, EIF5A, RTP4, HMOX1, CHPT1, TRIM22, CD163, GBP1, OAS2, ADAM10, SAMD9, RBM34, AKR1C3, PMAIP1, SERINC1, CA2, PCDH9, H2BC5,
GAB2, GASK1B, AIM2, ISG20, SCN3A, IL32, ARHGEF3, CCR2, EIF5, IL6ST, NBPF10, VNN1, MS4A4A, ATP6V1C1, AZGP1, PLA2G2A, OAS3, SFRP1, ANXA1, XAF1, MCL1, FHL2, GLUL, CD55, RIGI,
GRK5, SERINC5, C1QB, MX2, RTCA, PRNP, COG7, CCL8, SNX11, BST2, IRF1, ABLIM1, GPRC5A, LGALS3BP, DUSP1, AGPS, DUOX2, ERAP2, GIMAP4, GBP2, TGFBR3, GCNT3, PCSK5, TMEM176B, HERC6,
RNFT1, PANX1, OGA, HTR2B, F3, C1S, SFRP4, TNFSF4, PALLD, H2BC12, IFIH1, FCGR2A, AEBP1, CTSB, MLXIP, HLA-DQA1, PRSS23, LSM5, SERPINA5, PHLDA1, MAP7, PSAP, FNDC3B, SLC39A14, GSN,
TPD52, ISG15, TDRD7, ITCH, SPTBN1, TRIB3, SLC7A7, SPSB1, IRF7, SS18, CXADR, TENT5A, GABRP, MARCKS, ADAMTS1, MFAP5, JAM3, ELL2, PPFIA1, MTUS1, MRPS30, VSIG4, INSR, LAIR1, GNS,
EGR1, FCGBP, C1QA, IGFBP5, CTTN, SLC16A1, NELL1, CTSS, RARRES1, USP15, KLF4, NRCAM, MFSD1, MCM2, MMP7, ABCG2, RBMS1, SCARB2, EPCAM, SERPINB2, TATDN2, ZFP36L2, NDFIP1, INPP4B, CADM1,
GLIPR1, CYBB, SPINK1, PPP2CB, SP100, UBR5, LUM, LGALS4, CFI, ALCAM, CIDEC, BTG2, SH3TC1, CTSZ, KANK1, YAP1, MYB, FN1, CPVL, TAP1, ZNF430, SLC7A11, CMAHP, CASP1, MVP,
TBX3, HSPA1A, UBE2H, IL15, IRF9, SEMA4D, MT1E, RIOK3, CDKN1A, ZKSCAN1, SSX1, MIR22HG, CORO1C, KPNA4, CALCOCO2, ARL14, THBS2, BAZ2B, S100P, RSL1D1, SLC12A2, CXCR4, FUT8, CD93, YIPF5,
LCP2, HDAC9, BRD2, HIPK3, KLF5, OPTN, SAT1, CEACAM1, DCN, PHLDA2, RGS16, MARCHF7, EIF5B, C3, TRIP12, GPX2, PGGHG, IFNGR1, POLR2D, FZD6, GCH1, CTSE, HIRA, HSPA6, TFF2

Gene set: VSTM2L
V-set and transmembrane domain containing 2 like.  (NCBI Entrez Gene Database, 128434)
Link: https://ncbi.nlm.nih.gov/gene/128434
